Organism: Homo sapiens
Source: Enrichr library LINCS L1000 Chem Pert Consensus Sigs
Set type: genes differentially expressed after treatment with a drug or compound
Resource: https://maayanlab.cloud/sigcom-lincs/#/Download

Up-regulated or higher (247):
PDGFRA TOX3 SYT1 TIMP3 HSPA8 RIPK4 KLF5 FOSB CLIP2 GPNMB SPARC SPON1 PLXNC1 C7 TFPI2 SCGB2A1 EIF5A ENC1 SORL1 LAMP5 FLRT2 PPFIBP1 SLC26A2 STAP2 HLA-DPB1
SCG2 COL9A3 ZFPM2 DSP WASF1 PRR5L HMGB2 RFC2 HNRNPAB CALCA MAMLD1 FAM168A CITED2 CAPN1 SYNE1 CEMIP CCNE2 RARRES1 NUAK1 SLC27A2 NPTX2 CHL1 LOXL2 IFITM3 STON1
EPHB2 CLDN3 PAK1 PEG3 ADH1C MFAP3L OAS3 ITGA4 ACTR2 ZFP36L1 LGALS3 NID1 MTERF3 PCSK1 WNT5A ATP10B CALD1 EMP2 WASHC4 ATP2C2 PHTF2 SLC26A3 GCG ZIC1 PRKAR2B
VSNL1 AOX1 CIT ANKRD10 UTP14A TCF21 NPIPB3 PAPSS2 HLA-DQA1 KRT18 CD74 FILIP1L ATP8B1 ANP32E TENT5A MYBL2 CPE GLI2 PPP1CA SERPINE1 AGAP1 NR4A2 ZG16 KLHDC8A PER3
LAMB1 IFRD2 NUPR1 PKP2 CCN5 SMARCA2 HLA-DRB1 EXPH5 CREB3L2 MYB IFITM1 TNFAIP3 PDIA5 DHRS2 GPM6A ALDH1A3 TNNT1 QPRT RHOBTB3 GPX1 CD36 GAS1 PRRG4 STARD13 LYPD1
CEBPA G3BP1 CLEC11A TFRC NBL1 ARPC1B CCP110 CEMIP2 CTSZ DOP1B ARCN1 IGLL1 RNF130 MGAT4B HIP1 COL10A1 LUM STK10 MAF GPC3 STMN2 WT1 LRRC15 APLP2 FAP
SNAI2 GPATCH8 S100A8 ATP13A2 STT3A SGK1 LGR5 PLAT CTNNB1 SELENOP CLCA1 SHOX2 HLA-DRA DKK3 CDC42SE1 APOBEC3B GNAI1 KRT13 TPM4 MAP7 SRD5A1 COL16A1 OSR2 BAHCC1 KYNU
SERINC5 YWHAZ RNF167 ROBO1 CASP2 CLCA4 DLD LCN2 GOLGA2 COL5A2 PTPRN2 GGH NYNRIN COL5A1 ELOC MATN2 PEX11A ESRP1 NQO1 INAVA ST3GAL4 GRHL2 APOE CD99 NPTX1
ZCCHC14 SCG5 PITX1 KDELR3 DACT1 CYC1 TCTA CFB RARRES2 AHR SERPINE2 GPR137B THBS1 GLT8D2 CDH11 IRX5 SFRP4 NTM RBP1 GRK2 HLA-DPA1 PTPN13 NR2F1 LGALS3BP NAV3
SLC1A3 NR1D2 PDZD2 CYP39A1 RTN3 SERPINF1 CYP2J2 DDR2 PTCH1 WLS UBR5 MCM4 CALR HSD11B2 FOXF2 PDZRN3 MEIS1 TRIM24 RELN GLUL MRC2 SNAP25

Down-regulated or lower (244):
A2M, ABCC3, ACKR3, ACTG2, ADGRL4, ADIRF, AGFG1, AGTR1, AKR1B10, AKR1C3, ALOX5AP, AMIGO2, ANOS1, ANXA10, ANXA5, AQP1, AQP4, ARHGAP29, ARMCX2, ARMCX3, ARMCX6, ARPP19, ATG5, BANK1, BFAR,
BIRC3, C1GALT1, CA12, CAMK2N1, CASP10, CCR7, CD1A, CD209, CD248, CD40, CD53, CD55, CD86, CD8A, CD93, CDA, CDK17, CHAC1, CHI3L2, CHRDL1, CIB2, CIDEC, CLEC3B, COMMD10, CREM,
CRYBG1, CSF2RB, CTSE, CX3CL1, CXCL13, CXCL14, CXCL5, CXCL6, CYB5A, CYP1B1, CYTIP, DCHS1, DCPH1, DEPP1, DESI2, DHX40, DNAJA3, EFEMP1, EFHD1, ENO2, ENTPD1, F5, FABP4, FKBP1B, FNDC3B,
FOXG1, FSTL1, FXYD2, G0S2, GALC, GCC2, GIMAP4, GJA1, GOLM1, GOLT1B, GPR171, GPR18, GPR37, GPR65, GPRC5A, GSPT2, HDDC2, HILPDA, HOMER1, HOPX, HSPA13, HSPG2, ICAM2, ID1, IFI27,
IKZF1, IL18RAP, IL1R2, IL32, INHBB, ISG20, ITGB4, JADE1, JAM3, KCNJ16, KCNMB1, KDM3A, KIF13B, KRT7, LAMC1, LIPT1, LMBRD1, LMO3, LPAR1, LTF, LY75, LYRM4, MAN1C1, MAN2A1, MAOA,
MAOB, MAP3K7CL, MAP4K4, MIOS, MMP7, MRPS35, MRTFB, MT1E, MT1F, MT1G, MT1H, MT1HL1, MYBPC1, MYLK, NDUFAF4, NEDD9, NES, NETO2, NMB, NOTCH3, NPAS2, NPY1R, NTRK2, NUDT11, ORC1,
P4HTM, PBX1, PDE2A, PDE4B, PDGFC, PFDN5, PGGHG, PIK3C2B, PKIA, PLA2G4A, PLAAT3, PLBD1, PLCB1, PLCG2, PLPP3, PLVAP, POLR1D, PPBP, PPP2R3C, PTGS2, PTX3, PWP1, RAB32, RAB33A, RBPJ,
RELB, RGS10, RGS2, RHOB, RHOF, RHOH, RNASE1, RRAS2, RTN1, S100A12, S1PR1, SALL1, SAMSN1, SCGB1D2, SCGB2A2, SCN3A, SCNN1A, SDC4, SEC62, SERPINB9, SH3BGRL, SH3TC1, SINHCAF, SLA, SLC16A1,
SLC2A1, SLC39A14, SLC6A8, SLC7A1, SLCO4A1, SNX7, SSX1, ST3GAL5, STAT4, STC2, STK38L, STK39, SULT1C2, TACSTD2, TAL1, TBC1D9, TCF7, TFF2, TFPI, TGFBR3, THBD, TIMM9, TKTL1, TLK2, TM4SF4,
TMSB15A, TNFAIP8, TNFSF10, TPD52L1, TPST2, TRAPPC3, TSHR, TSPYL5, TXNDC9, UNC50, UXT, VCAM1, VEGFA, VWF, XCL1, ZFP36L2, ZNF419, ZNF423, ZNF586

Gene list: Droxidopa
